Genes Down-Regulated In Influence Of REST Knock Down On Expression In HdhQ109 HD Mice GSE42107
Mus musculus, Enrichr library HDSigDB Mouse 2021

Study: GSE42107
Set type: gene signatures collected for Huntington's disease research
Resource: https://www.hdinhd.org/

Genes (98):
Prmt8, Klhdc2, Fbxo42, Glmn, Fam161a, Cope, Ap1s3, Sema3c, Hmx1, Swsap1, Hs3st3b1, Lrch1, Rpia, Psmd8, Vamp3, Ostm1, Hlcs, Olig1, Kat2b, Trim62, Dnajc28, Mageb4, Wdr45, Rab34, Mlf2,
Ap3b2, Stat4, Erc1, Ppp1r7, Pick1, Foxd3, Zc3hav1, Muc1, Ddn, Cdkl2, Tmem129, Igsf3, Svop, Mta2, Resf1, Adcy8, Rab5a, Deup1, Sack1h, Zfp36l2, Ldlrap1, Pmaip1, Ess2, Rragc, Chtf8,
Mgarp, Mdp1, Homer1, Adcy3, Dcun1d2, Cramp1, Cd14, Fbxo32, Tut7, Ptgdr2, Pacsin3, Slc25a3, Hsd11b1, Fam234a, Ranbp3l, Psmd11, Slirp, Lpar6, Zmynd8, Nol7, Ksr2, Dedd2, Hes7, Cdk6, Tirap,
Polr2c, Gpr37l1, Lrrfip1, Drd3, Fignl1, Astn1, Ushbp1, Amotl2, Prkag1, Trnau1ap, Snx13, Lmna, Ddx6, Eipr1, Bglap2, Tmc1, Dct, Uxt, Gak, Atp7b, Pi4k2b, Rap1b, Dppa4
